Gene list: CPC015 MCF7 6H-BRD-K42635745 (suloctidil)-10.0
Species: Homo sapiens
Database: Enrichr library LINCS L1000 Chem Pert
Set type: genes differentially expressed after treatment with a drug or compound
Resource: https://clue.io/

Up-regulated or higher (9):
- AMZ2 (archaelysin family metallopeptidase 2)
- ASGR2 (asialoglycoprotein receptor 2)
- BICD2 (BICD cargo adaptor 2)
- BRCA2 (BRCA2 DNA repair associated)
- H4C4 (H4 clustered histone 4)
- HSPH1 (heat shock protein family H (Hsp110) member 1)
- NAXD (NAD(P)HX dehydratase)
- PTK2B (protein tyrosine kinase 2 beta)
- ZC3H7B (zinc finger CCCH-type containing 7B)

Down-regulated or lower (4):
- CDK16 (cyclin dependent kinase 16)
- CWH43 (cell wall biogenesis 43 C-terminal homolog)
- FZD1 (frizzled class receptor 1)
- ZNF443 (zinc finger protein 443)
